Gene list: CRCGN016_MCF10A.WT.HP_24H:L22
Species: Homo sapiens
Database: Harmonizome dataset Carcinogenome Chemical Perturbation Carcinogenicity Signatures
Description: hydroxyprogesterone caproate 99.78 um perturbation at 24 h in MCF10A.WT.HP (Carcinogenome)
Set type: small molecule perturbation
Association: gene-small molecule perturbation associations by differential expression of gene following small molecule perturbation
Measurement: gene expression by L1000 assay

Increased expression (1000):
CTSL, RAP1GAP, HMOX1, AGR2, GFPT1, P4HA2, LRP10, NUCB2, POLD4, DDX10, MTHFD2, GLRX, UGDH, CXCL2, COMP, WIPI1, STXBP1, PTGS2, RELB, FOXO4, SQSTM1, WIF1, TNIP1, STX1A, SYNGR3,
GRB10, DNAJB2, TXNRD1, HBA1, CHIC2, TRIB1, KCTD5, GOLT1B, ARMCX3, FAM114A1, CARS1, HERPUD1, VAT1, CCNA1, GNAI2, SLC7A11, PRAF2, PCK2, ABHD4, RABAC1, LARP6, COPB1, ARHGEF2, EDEM1, BNIP3L,
GMPPA, MAP1LC3B, STT3A, HYOU1, CCDC92, IL1B, P3H1, PLAUR, NCK2, DNAJB9, PHGDH, CDPF1, HDLBP, CHAC1, COPG1, PPP2R5B, MMP1, RPN1, STX5, KLHL21, CANT1, NDEL1, BSDC1, TXNDC15, DYNLT3,
GOLGB1, FICD, STX4, TMEM59, SLC1A4, YIPF3, G0S2, RBP4, IER3, WFS1, LOC128125814, PYCR1, AARS1, TSG101, STK10, CALCOCO1, ST3GAL1, ALAS1, VSIG2, SEC24A, HMGCL, RAB11FIP5, PDGFA, EIF2AK3, FYN,
ACVR1, CXCL3, PINK1, CALU, IGF2BP2, PGM3, GPC1, GARS1, TWF2, ARCN1, LOC114841035, SLC50A1, GSTZ1, GABARAPL1, MLLT11, KCNK1, KIF3B, GDI1, CASK, DNAJC1, TMEM214, SLC67A1, FNDC4, MAP4K4, TES,
DLGAP4, CCPG1, CSF2, CREB3L2, CYB5R2, GTPBP2, CD55, NIT1, TMEM127, SSR3, ABCG1, BHLHE40, LPGAT1, P4HA1, LIN37, CCS, TRAK2, MACO1, MAGED2, ITGB5, SLC2A10, ULBP2, FHL2, GORASP2, ATG9A,
TERF2IP, TFE3, HBEGF, DHRS7, DRAP1, MYO5A, ST6GALNAC2, VPS11, CSGALNACT2, TRIM8, GOLGA3, RABGEF1, CDK2AP2, HAGH, PJA1, TALDO1, ARFGAP3, TMBIM1, GNB5, PGPEP1, TMEM184B, MED8, OPTN, GCC2, CXCL5,
NUP58, CYTH2, SERINC1, MFGE8, SEC24C, OSBPL2, MAFG, PYGB, ERO1A, MARF1, CEBPG, ULK1, RHOF, UFM1, OXSR1, HGSNAT, RETREG2, EIF4EBP1, SEC16A, P4HB, PDXDC1, PORCN, ATOSB, MARK4, MGLL,
RNF103, YIF1A, IGF2R, TRIB3, NMRK1, ERCC1, KIFC3, MSRA, RAB8B, DNAJC3, TCP11L1, IRF7, SLC2A6, FKBP14, GDPD5, CUL7, YPEL5, KDELR3, TMEM39A, MAGED1, SIN3B, ISG20, RIOK3, ECH1, HSPA13,
MAP1B, PPARG, LAMB3, TCIRG1, ASNS, SH3BGRL3, IL11, ARF4, TM9SF2, SLC39A7, MANF, RRAS, ATF6, SYNGAP1, GID4, SARS1, HSPA5, WBP2, LAMC2, PRSS23, ICAM1, SEMA3B, LRCH3, SEC31A, CIRSR,
ATP2B1, RUSF1, PIGV, NUPR1, SERINC3, ARFGAP1, RHOC, RNF10, TBC1D17, MMP3, PLAU, OS9, TFF1, MICAL1, CXCL8, CHPF2, TMEM41B, IGFBP3, ITGA10, CDCP1, RAB4B, ITFG1, IFT88, MYDGF, TSPAN5,
WIPI2, ITPRID2, IFRD1, CSRNP2, NFKBIA, RNF24, CRELD1, AVPI1, TGFB1I1, SERPINB8, PLEC, NRBF2, AVEN, MKRN1, SLC35A3, ITGAV, WDR19, KIF21B, PTPRE, PSEN1, SYNE3, ANG, PNKP, B4GALT4, VEGFC,
VPS9D1, NECTIN2, PSD3, ITGA5, EVA1B, SEC22B, RMC1, BRAF, SSR4, POMT2, MAP4, MUC13, P2RX4, AMFR, LRRFIP1, UBQLN2, CAMTA2, AP1G1, WDTC1, SLC38A12, NMNAT2, NDRG1, THBS4, AGPAT4, INPPL1,
AMPD3, USO1, BCORL1, SPSB3, S100P, NFKB2, PFKFB3, ADGRG1, DMTN, LMBR1L, CREB5, CLTC, LIF, SUCO, DHDDS, KDM6B, TTC17, SLC17A5, RTN3, IST1, MYO6, COPZ2, ATP9A, CADM1, ITCH,
MPST, LMF1, EHD1, TFG, SARAF, PJA2, KDM3A, LIPG, UBE4A, ESYT1, SEC24D, TMUB2, RHOG, COPB2, CDC34, BDKRB2, MALT1, SLC33A1, EMC3, TPBG, IFT20, IBTK, CDA, MBD5, FBXO2,
MAPK3, NCF2, RNASE4, DDAH2, EIF4G3, SPATA2L, RALA, RELA, FBN2, FAM50A, YIPF2, BLVRB, OSGIN1, NBAS, OSTF1, MARCHF3, COX7A1, APH1B, CRAT, CACFD1, KIF3C, TMEM45A, SEC62, INHBE, SULT1A2,
HABP4, CST4, TSC1, CDK5RAP3, ABTB2, PLP2, MMP10, CDKN2D, ZC3H12A, LOXL1, STC1, GRINA, KCTD17, UBXN6, FURIN, TOM1, CYP4F11, FN1, ANKZF1, NFE2L1, ATG13, LIN7A, SIL1, COL9A2, ATF4,
UBXN7, ANKRD11, STBD1, NGLY1, JMJD6, COL11A2, TM7SF2, TRIP12, CSNK1E, DYRK3, ALDH2, RRBP1, MNT, SLC9A1, PHF1, PRSS3, SLC35E1, H1-0, SH3D19, ECE1, RB1CC1, INSIG2, KDELR2, ITGA2, STC2,
UNC13A, HHIPL2, GBE1, MLPH, MYO1E, ELOVL1, ZDHHC18, ATG2A, TRPV4, LSR, ACAA1, SIRT2, SLC75A1, HIVEP1, ITPR3, BCL3, LCAT, SKIC2, NGF, MKNK1, EFEMP2, PIK3C2A, DUSP8, GABARAP, PIEZO2,
CLDND1, KIAA0513, ALOXE3, IL1A, KLHDC2, CDKN1C, PDIA5, ZFAND3, AKR1C1, OPLAH, ILK, LOC127933115, RAC2, MAPK7, GPR153, MMP9, WBP1L, SMARCAL1, ANXA10, YIPF1, ORAI3, AKAP17A, GALNS, EP300, PFKFB4,
EGR1, RBM6, TAX1BP1, ANO1, GPX2, CTSB, GOLPH3L, NADSYN1, MAFF, NANOS2, ATXN1, ARHGEF40, BAG6, PGAP6, PLK3, ABCC1, GPR137B, TGFBI, SDK2, SLC38A1, SH3GLB1, NT5E, PMAIP1, EPN2, NPPA,
CKAP4, CCDC69, ABCA5, SLC35B1, SRPK3, MBD1, STXBP2, SLC31A1, USP9X, FSTL1, GAA, PNPLA2, DAPP1, PLEKHO2, PLD2, TBL2, SLC9D1, ARMCX2, MAGT1, PPARD, TICAM1, TNFRSF12A, MMD, RHOQ, IFI6,
IRGQ, ZBTB22, TFF3, GCLM, TMEM131, CSGALNACT1, CDIPT, CCL20, DIP2A, INHBA, SHMT2, ECM1, BCAS4, WARS1, IQSEC2, RAP2A, MPHOSPH8, SLC6A9, HECTD3, CTIF, TXLNA, SNX6, ELL2, CCSER2, YIPF6,
DNASE1L1, XYLT1, TMEM53, SIK2, KCMF1, ANO10, MAP3K3, TBC1D8B, XPOT, DXO, TRIM16, HECTD4, USP11, GALE, PLD3, HDAC5, EMP3, CNPPD1, SPTAN1, GCC1, TMCC2, LMTK1, MYO9A, CTBS, N4BP3,
ABCB6, KIF13B, RCN1, MICAL2, TRIOBP, DUSP4, BMAL2, OLAH, SEL1L3, SEC61G, CEMIP, NR3C1, MPV17L-BMERB1, MTCH1, SLC39A14, WSB1, TNFAIP1, CNMD, QSOX1, DENND5A, PHF21A, CAMLG, RAB5B, DIXDC1, PROM1,
RRAGC, COG5, FAXDC2, PSAT1, NPDC1, SLC2A1, ENOX1, SPG11, ITSN2, SERP1, UBTD1, LPAR2, SLC35D2, ARMCX6, RAB6A, RPN2, DDX42, INSIG1, TNMD, FKBP11, MED13, DNAJC10, EEIG1, ZCCHC24, PGGHG,
AMN, EPHX1, ACKR3, SCFD1, IRS1, MYH9, SEC61A1, AKTIP, SHARPIN, LPIN2, ASS1, CAP1, BPGM, SQLE, AMPD2, HAO2, IDS, PHYH, SERTAD3, DNASE2, CUX1, RTCA, AACS, TCIM, IRF9,
TLE3, TTC3, GNL1, SLC12A2, BRD2, MAPKAPK2, LTBR, FTL, SLC3A2, POLR3D, CD151, CEMIP2, SEC13, WBP4, OSBP, CCDC93, SEC63, ELAVL3, RABEP2, IL6, NANS, GPX4, PPP1R11, UBE2H, ACAN,
TSPYL2, CTF1, ABCC3, ANXA5, SOWAHC, RND1, SERPINE2, ABCC5, FKBP9, RNPEPL1, VEGFA, ASAP2, NPC1, TNP1, NOD2, MAN2A1, LUZP1, PAOX, GNE, SLC25A20, ATXN2, FNDC3B, TAGLN, BTG1, SMAP1,
RNF11, TNFRSF1B, FRYL, IL4R, SLC30A1, STUM, RAB3GAP1, B3GNT3, DDRGK1, SNAPC2, PLEKHM2, THBS3, GNA12, CST1, TACC1, NTM, ZMIZ1, PLPPR2, CNRIP1, PLA2G15, ACAA2, SLC1A5, SNCA, CYP51A1, GOLGA2,
KMT5B, TMED9, SFXN3, GSK3B, SUPT3H, TUBG2, ENTPD4, FGF9, RUNDC3A, SEMA3A, ZPR1, PRRG1, STX12, HMGCR, ALG9, PIP5K1C, RETREG3, ITPR2, SOX9, ACO1, LOC107985101, P2RX1, TNFRSF11B, LGALS8, TUFT1,
SPINT1, CALCOCO2, PPP1R15A, DVL1, SLC4A1, HYI, ATM, PLCD1, BAMBI, ATP6AP1, SH2D2A, CD82, CYP4F2, ADGRD2, PRKRA, MAP2K1, NAA80, PRSS8, UBR4, LIMS2, DGKD, F7, MYL6, WDR44, FGFR1,
UGGT2, GABARAPL2, GPR107, COL9A1, MEF2D, SPSB1, SLC12A6, PPME1, RPS6KA2, ZNF358, SEL1L, SGPP2, RNF39, UPP1, KDSR, FBRS, ZNF768, IGF2, TSTD1, SERPINB1, HBG1, CTC1, ATF3, DBN1, MVD,
EIF4A2, DVL3, VIPAS39, UNC50, PHF20L1, CHPF, ACADVL, PLXNA3, NPIPB5, REXO2, KIFAP3, FAM131A, MARCHF2, DUSP6, MKNK2, IQGAP2, TRADD, R3HDM4, WIPF1, LMF2, NINL, MZT2B, MNMIP1, UNC5B, RHBDF1,
BNIP3, IGSF1, CYB5R3, ZNF611, AKIRIN1, HGD, VPS8, PARP6, CUEDC1, SRPRA, MEF2A, CXCL6, LAPTM4A, CTSF, PSPC1, MANBA, RAPGEF6, EPHB2, MAP7, FUT1, PGLS, ADRA2C, PLCG2, MMUT, IDUA,
CAVIN3, HLA-E, IL1RAPL1, PCDHB16, HSP90B1, SEC23B, INSR, HLA-A, TAOK1, NAGK, GNA15, TCF25, YARS1, NPY1R, LPXN, GOLGA4, ADAM17, ENO2, CLCF1, ARID3B, CLIP2, MMP24OS, RDH5, CES1, FKBP1B,
GOLGA1, CLIP1, VPS37C, SEPTIN5, SIK3, ENTPD7, IL36RN, ADAM9, ZRSR2, KLHL27, PLPP3, ALAS2, STAM2, RBCK1, DENND3, PROZ, TNFAIP3, WNT11, ACTMAP, ARHGEF18, UAP1, TMEM94, ADIPOR1, KCTD7, TJP1,
HBB, RUSC2, ERCC5, GOLGA8N, SULF1, GREM1, BCL10, BET1L, PPP3R1, RTN4, AHSP, CLCNKA, YEATS2, NEDD4L, BBC3, TPD52L2, ABHD8, ATMIN, DENND10, SNX19, PTOV1, APBA3, LHFPL2, ARID3A, GDPD3,
ZNF160, KAZALD1, SLC22A17, MATN1, ZNF91, ATP8B1, CLDN14, ETFDH, SLC12A4, LOC112694756, RNF19B, FABP3, PRR36, PHLDA2, POPDC3, SLC47A1, MIDEAS, ZIM3, UBE2L6, ARPC1B, STAM, ELF4, DHCR7, INPP5K, C2CD2,
CPTP, HMBOX1, JMJD1C, TTLL7, GSDMB, MMAB, BMP1, SHC1, ACOT13, EFHC1, ETS1, TRPA1, STX8, KDM5C, HAUS2, PGM1, AKR1B10, BMP6, TOP6BL, SERINC5, OSBP2, SLC17A9, MICU1, CD63, CLDN4

Decreased expression (1000):
PCNA, DCK, C1QBP, PSMG1, UQCR10, CDC20, POLE2, FABP5, TSEN2, STMN1, MYC, RUVBL1, CCNB2, CDK4, CDK1, PSRC1, CCNA2, CCNB1, MCM3, TMEM109, AURKB, CYCS, UBE2C, TRAP1, PLK1,
KIF20A, BIRC5, KIF11, DNTTIP2, SUV39H1, MRPL12, NUP85, BZW2, KIF14, MAD2L1, FEN1, VRK1, MYBL2, TOP2A, RFC2, NOP16, RFC3, CISD1, PDSS1, MCM10, GINS2, OIP5, ADRB2, G3BP1, HADH,
CD320, NOLC1, EBNA1BP2, CCNF, HDAC2, PUF60, PAFAH1B3, ERCC6L, TRIP13, PRPF4, UCHL5, CCDC86, PARP1, GTF2A2, KIF18B, ASF1B, BRIX1, CENPA, COG2, ABCE1, ZWINT, TIMM9, SPC25, UBR7, SGK1,
DLGAP5, SLC25A10, KIF4A, NEIL3, RRS1, NCAPH, NAT10, NUSAP1, PARPBP, BRCA1, CENPM, WDR77, HSPB1, DSCC1, SPDL1, DNMT1, MCM7, DTL, RPIA, SESN1, ITGAE, MCM4, FOXM1, LSM5, CDCA3,
RGS2, TIMM8A, TMPO, SRSF7, GINS1, PBK, NLRP2B, URB2, GEMIN4, GEMIN2, LMNB1, FANCI, HMGB2, ABT1, SNRPF, THAP11, POLA2, FBXO5, AMDHD2, MCM6, NEK2, BCS1L, PA2G4, SDHAF3, MCMBP,
ASPM, XRCC6, FKBP5, MRPS7, DEPDC1, RAD51AP1, SRSF2, CDC45, NUP93, TPX2, HAT1, FASTKD3, MRPL16, SUPT16H, PSME3, DNM1, PUS1, YEATS4, C2CD5, TIPIN, NUP37, POLR2K, TTK, GTPBP8, MRTO4,
MCM5, SNRPE, RBL1, SPPL2A, CDC7, HOXA5, CHAF1A, SNRPD3, SLC5A6, MSH2, CDC6, UNG, STOML2, YKT6, THUMPD2, CDCA8, NUP42, NUP160, SNRPD2, AUNIP, ELAC2, TROAP, PARP2, PNPO, NAE1,
HNRNPF, HMMR, HNRNPM, NCAPD2, SRSF3, NME1, IARS2, WDR12, NUP155, NUP133, SMC4, WDHD1, NPM3, BAG3, GEMIN6, CBX3, UMPS, SLC37A4, MRPS27, USP39, RACGAP1, TACC3, KIF23, PALB2, ARHGAP11A,
MRPS2, CLN6, HSPE1, FXN, RRP1B, FIRRM, PYDC1, UXT, HSD17B10, SNRPA, CCT5, WDR3, NCAPG2, RMI1, GART, DTYMK, NDUFS3, WDR43, POLR1G, MYCBP, APEX1, DHX29, CSE1L, IPO4, TFDP1,
PRPF31, DHX9, CDT1, EXO1, SDHB, CHEK1, SNU13, GAR1, NUP107, PTGES3, AURKA, RRM2, FJX1, LSM3, POLR3K, NOC3L, CENPX, DHFR, LSM6, RUVBL2, XPO1, CENPN, NOL11, CENPS-CORT, FAM216A,
MRPS17, ANAPC1, WDR73, SLC1A3, LINS1, MAK16, TFAM, MRPL46, DDX28, CDCA4, ADI1, PRCC, DNM1L, DUT, CPNE3, PPIH, CEP55, PFAS, DARS2, NOL8, SNRNP25, TWNK, GMNN, HACD3, RFC4,
ACOD1, PPM1G, NHP2, LAPTM4B, KIF18A, TEX10, DNAAF2, RAD54B, KIF15, POLR1F, PRR15L, TTI1, QTRT2, GCFC2, DSN1, MIS18A, COQ3, SINHCAF, TMEM177, GINS3, CDKN3, CHAF1B, TIMELESS, PLSCR1, NDC80,
RPA3, POLD1, RAN, POLE3, PAICS, PIMREG, PTCD3, MCRS1, EZH2, TRMT5, SIGMAR1, SNRPC, ATP5MC1, WDR18, DCAF17, DERA, NASP, ANP32A, NUP205, PRMT3, TTLL12, TOMM22, DPH2, POLR2F, FASN,
EXOSC2, COX16, EMC8, MRPL39, DBF4, METTL16, RRM1, DCTPP1, TRA2B, POLR1A, NDC1, CCT7, NUP54, PSMA2, CHRNA5, HMGN2, TOMM6, POLR2D, QRSL1, SNRPA1, LBR, CYREN, POLA1, MRPS34, CCT3,
ZDHHC6, DEK, TSPAN4, PGAM4, CENPU, NOP56, ADISSP, TIMM10, NIP7, BORA, SIVA1, HNRNPR, HJURP, DNA2, PRC1, DKC1, LDHD, SNRPG, PRMT5, RBMX, DNAJC5, EIF4E, PUS7, TMA16, CSTF1,
NAA15, RIDA, MTERF3, OSGEPL1, PUM3, CUTC, RFC5, SMIM8, CACYBP, MRPL3, PAXIP1, DNPH1, HSPA14, SMN2, MRPL19, ATG3, LIN9, MRPL4, RRP15, SRMS, MED28, ENOPH1, PDF, HAUS7, PCF11,
SLIRP, TTC27, SKA1, COA1, TP53RK, AHSA1, RPUSD2, POLG2, GTF3C4, TIMM23, CKAP2, MTNAP1, CDC25B, TDP1, PCLAF, HNRNPA2B1, PAGR1, ZMYM1, POP5, ORC6, TCOF1, SETMAR, PLK4, MLST8, POLR2H,
ADSL, NOC2L, KIF22, METTL17, ELAVL1, PRKDC, PPP4R3B, YARS2, CCT2, ITGB3BP, LRIG1, MKI67, MAT2A, FBL, CRYZ, RIOX1, ZNF207, PEX3, TXLNG, GNPDA1, RNPS1, CCT4, TRIAP1, TIMM13, ATAD2,
TUBGCP5, PUS7L, AKT1, PSMA4, GPD1L, TK1, EXOSC9, HEATR1, HDHD5, IFRD2, SMARCE1, TEDC2, ZNF813, NDUFA7, PAK1IP1, POLR1D, RAD51, TMX1, RRP9, INTS12, MRPL35, CLPX, PFKM, U2SURP, NDUFAF4,
PLS1, TSFM, NETO2, TFB2M, HELLS, MRPS35, CENPQ, LOC128966622, ASF1A, ENTR1, ZNF551, DPYD, POLR2L, TUBA1B, CWF19L1, WDR74, PPA1, ZWILCH, CNBP, PYCR3, MTREX, STARD7, HNRNPAB, POLR1E, PPRC1,
ZNF83, NKRF, PWP2, OXLD1, CETN3, PRIM2, CDC25A, GPS1, S100A4, SNRNP40, POLD2, PLEKHJ1, PPP1R8, TMEM38B, BID, TUBGCP4, ENY2, CCT6A, MRPL42, CLUH, TEFM, FUS, RPP30, EXOSC5, HAUS6,
VBP1, DNAAF5, LOC102724594, MTRR, SF3B3, HMGN1, DBR1, FASTKD2, HEATR3, RPP40, TP53, PHB1, NDUFB6, QTRT1, EFEMP1, GTSE1, UBE2N, LSM2, SEPHS1, NPR2, TMEM106C, HMGB1, PTTG1, MSH6, TMEM267,
NIPSNAP2, GRPEL1, AIFM1, BNIP2, DUS1L, DFFB, BLCAP, CCDC59, NCBP1, SHCBP1, COASY, HNRNPD, TARBP1, UBE2G2, ADORA3, RANBP1, DHX35, ATAD5, PNO1, CKS2, RFX7, SYPL1, TBP, FRAT2, NLE1,
RBM14-RBM4, LSM7, CDC40, FCF1, IPO9, SERBP1, NUDT1, AARSD1, PSMA3, FANCG, FAF1, ADH5, SARS2, KANSL1, COQ2, NUP62CL, THOC6, DFFA, RXYLT1, CCNH, MPHOSPH6, ISOC1, MTHFD1, NXT1, ZBTB24,
EEF1E1, PDCD2, B4GAT1, EIF2B1, MELK, MPHOSPH9, CENPE, MRPL11, NCAPD3, TSC22D3, FASTKD4, PCIF1, NEMP1, CENPF, ICE2, UTP14A, NUDT15, SHQ1, HTD2, MCM9, TRIM28, COA7, SYNCRIP, NUP62, ORC3,
TRMT61B, ERH, ANAPC10, MDH1, GLRX5, SLC25A32, LAGE3, GGCT, HSPD1, KANSL2, RFXAP, RLIG1, DDX47, BCCIP, FOXRED2, BANF1, HIRIP3, OSGEP, EXOSC8, PATZ1, CDC25C, EIF4A3, CDH10, MORC3, MDN1,
MEIS1, MAGOHB, METTL8, EEF2KMT, CA9, UTP3, TOR3A, MRPS11, XRCC3, MYO19, CDK2, RPRD1A, ACTL6A, URM1, KDM1A, SOCS5, XRCC5, ACSM1, NELFCD, MCAT, BUB1, KARS1, ILF2, MRM2, RFWD3,
PRKX, CDC123, ADAMTS3, EAPP, NOAZFP, SMNDC1, ORC5, RPL26L1, DDX46, OXA1L, FHL5, FCER1A, NUP210, XRCC4, PRMT1, SNRPB, JADE2, TLCD3A, COA4, CCT8, RPP25, UBXN8, WDR70, ESRP2, TRMU,
OXCT1, GET3, LIAS, LGALS3BP, MYBBP1A, TYMS, KRT13, ZSCAN5A, TLR3, MTAP, GTF3C2, TAF9B, PTPN13, H2AZ1, PRUNE1, PMPCA, DHX30, ECHDC1, MAP3K14, TCF21, IPO8, SRSF1, PPT1, KRT15, ZNHIT6,
AIMP1, GPALPP1, HIGD1B, CASP8AP2, ZFP37, PCCB, PCBD1, NCAPG, PPP1CC, CENPI, PRPF19, SDAD1, BCLAF1, POLR3C, ZNF692, CBFB, LRRC40, VAV3, TSPAN6, MRPS22, CDK6, DUS4L, PARG, COG7, E2F8,
PMS1, P2RY14, SHMT1, CDK7, CAND1, ZBTB6, ENPP2, NFYB, MRPL15, DDX11, WEE1, UTP25, HYAL2, MRPS14, SUMF2, DNAJC11, ZNF180, MTPAP, ANP32E, EXOC5, CRTAM, NSMCE4A, BLMH, CHEK2, SSRP1,
DNAJC9, BUB1B, LSM12, NUBP2, LAS1L, DDX19A, ELP4, RPL23, KCNA3, FGL2, CD207, ALDH7A1, SUV39H2, RAB33B, CCDC51, MRPL20, TMEM70, NDUFA8, MBNL1, TMSB10, USP1, DDX56, ASCC3, NUFIP1, ASB13,
GRSF1, KLK8, TM7SF3, CERS1, CCDC102B, ALG6, FAM234B, TAF1A, BTBD1, EIPR1, CSTF2, TMEM11, VARS1, ZCCHC4, PLEKHF2, PSMC1, SSBP1, CAPN15, ICE1, DDX39A, ELP5, TOE1, HOXA2, ECD, FARSA,
PRPS1L1, TRIT1, TMEM33, CTCF, FGFR3, TMEM126B, THOC7, SRRD, ZNF480, CINP, NDUFS6, PDK4, BYSL, PSIP1, ATP5PF, NOP14, IFIT1, COMMD9, TAF9, SNX5, SCARB1, TMEM14A, EIF3E, CUL1, MOCS3,
ZNF559-ZNF177, SS18L2, KIAA0586, PPIE, ERI2, WBP11, CDC23, HNRNPA3, CKS1B, MED21, NDUFB3, PNRC2, ACYP1, BAZ1A, EML4, LSM4, COX11, POLR2M, ATRIP, UBP1, PSMC3IP, GPHN, API5, TRMT2A, RITA1,
ABCC4, NUDT21, GRHL2, CPVL, QSER1, MPHOSPH10, AAAS, DIMT1, BBS10, HOXB2, CCNE2, TLR8, SMARCD3, DCLRE1B, ANGPT1, UBE2S, SMC3, TSPAN3, MAT2B, HNRNPDL, RPL22, MS4A6A, TOMM40, MOCS2, AGK,
GSTCD, SIKE1, TTC31, CCNG1, UCK2, PRP4K, UBE2D1, PRIM1, ZSCAN12, TSR1, SMARCD2, ANAPC15, SZRD1, FAH, NAGPA, ZNF334, VDAC3, WASF3, NFX1, COMMD1, RPS15A, PHB2, PSTPIP2, CPSF6, PSMB3,
DR1, MYOF, IDH3B, PSMD6, POLK, ART3, CBX1, BEX4, FPGT, RAD54L, FAT1, EIF2S1, THEM6, SCG2, RCHY1, BLM, AFG3L2, TUBA1C, GAMT, ZNF239, TAF5, SLC19A1, MRPL44, ATP5F1D, RRP7A,
COMMD8, FAT2, POLR3G, COMMD4, DHX8, EED, KNTC1, PIK3R1, H2AX, RNF115, MANEA, POP7, SNX10, MRPL58, TRMT112, MRM3, CXCL10, WDCP, NOL6, AK8, TRAPPC13, LANCL2, ZNF74, SAE1, SMARCC1,
APTX, BOP1, UTP20, HARS1, CAVIN2, ECT2, ESPL1, HSF2, CEP83, RRP8, SIGLEC1, TFCP2, BICD2, DNAJC8, NME4, MCCC2, TTI2, GALP, IMPDH2, TYW2, WT1, AK2, HSPBP1, DHX15, ISG20L2
